# CRCGN008_HEPG2_24H:B23

Organism: Homo sapiens
Source: Harmonizome dataset Carcinogenome Chemical Perturbation Carcinogenicity Signatures
Set type: small molecule perturbation
Association: gene-small molecule perturbation associations by differential expression of gene following small molecule perturbation
Measurement: gene expression by L1000 assay

2,4-dimethoxyaniline.hcl 2.52 um perturbation at 24 h in HEPG2 (Carcinogenome)

Increased expression (39):
GPATCH8 P4HTM CIAO3 NR1H2 MLLT11 HLA-DMA UBQLN2 PPARG EGF GPER1 PLSCR1 PRR15L LPAR2 MAP7 LCN2 TRMT61B CHAC1 CRTAP PLSCR3 ADAT1 CEMIP POMGNT1 ECD SMIM5 NMU
WDTC1 KAT6A SNRNP27 NRTN HBB TIMP3 FASTK SRBD1 ACE2 TMUB2 CLIC5 IFNGR1 DMAP1 MAP3K11

Decreased expression (40):
- PLK1 (polo like kinase 1)
- C2CD5 (C2 calcium dependent domain containing 5)
- IARS2 (isoleucyl-tRNA synthetase 2, mitochondrial)
- NRIP1 (nuclear receptor interacting protein 1)
- DNM1L (dynamin 1L)
- HERPUD1 (homocysteine inducible ER protein with ubiquitin like domain 1)
- ZNF586 (zinc finger protein 586)
- THAP11 (THAP domain containing 11)
- MAPK13 (mitogen-activated protein kinase 13)
- CCNB2 (cyclin B2)
- TWF2 (twinfilin actin binding protein 2)
- ALDH7A1 (aldehyde dehydrogenase 7 family member A1)
- ZMIZ1 (zinc finger MIZ-type containing 1)
- RRP12 (ribosomal RNA processing 12 homolog)
- RBM15B (RNA binding motif protein 15B)
- CRK (CRK proto-oncogene, adaptor protein)
- ATF5 (activating transcription factor 5)
- RGS2 (regulator of G protein signaling 2)
- FBXL12 (F-box and leucine rich repeat protein 12)
- CENPT (centromere protein T)
- OXA1L (OXA1L mitochondrial inner membrane insertase)
- TSKU (tsukushi, small leucine rich proteoglycan)
- IGFBP4 (insulin like growth factor binding protein 4)
- CATSPERH (catsper channel auxiliary subunit eta)
- MRPL37 (mitochondrial ribosomal protein L37)
- NUTF2 (nuclear transport factor 2)
- BST2 (bone marrow stromal cell antigen 2)
- RPP38 (ribonuclease P/MRP subunit p38)
- CCNF (cyclin F)
- RBFA (ribosome binding factor A)
- ZNF556 (zinc finger protein 556)
- FOXL2 (forkhead box L2)
- TROAP (trophinin associated protein)
- ZNF227 (zinc finger protein 227)
- DNAJB4 (DnaJ heat shock protein family (Hsp40) member B4)
- PTMS (parathymosin)
- RESF1 (retroelement silencing factor 1)
- DUX4 (double homeobox 4)
- HOXC8 (homeobox C8)
- DCTN5 (dynactin subunit 5)
